# Perturb_6071_KD_SLTM_SRP271175

Organism: Homo sapiens
Source: Harmonizome dataset PerturbAtlas Signatures of Differentially Expressed Genes for Gene Perturbations
Set type: gene perturbation
Association: gene-gene perturbation associations by differential expression of gene A following perturbation of gene B
Measurement: gene expression by RNA-seq

KD perturbation targeting SLTM in fibroblasts BJ cell line (Study accession: SRP271175) (PerturbAtlas)

Increased expression (100):
- LOXL3 (lysyl oxidase like 3)
- TLK1 (tousled like kinase 1)
- TACC1 (transforming acidic coiled-coil containing protein 1)
- SEMA5A (semaphorin 5A)
- TOB1 (transducer of ERBB2, 1)
- ORAI2 (ORAI calcium release-activated calcium modulator 2)
- EIF5B (eukaryotic translation initiation factor 5B)
- CDC42 (cell division cycle 42)
- ZNF106 (zinc finger protein 106)
- MARCHF6 (membrane associated ring-CH-type finger 6)
- COLGALT1 (collagen beta(1-O)galactosyltransferase 1)
- ARRDC3 (arrestin domain containing 3)
- MDM2 (MDM2 proto-oncogene)
- NUDT19 (nudix hydrolase 19)
- EIF4EBP2 (eukaryotic translation initiation factor 4E binding protein 2)
- CTTN (cortactin)
- EIF2S3 (eukaryotic translation initiation factor 2 subunit gamma)
- CACUL1 (CDK2 associated cullin domain 1)
- NABP1 (nucleic acid binding protein 1)
- SET (SET nuclear proto-oncogene)
- DPYSL2 (dihydropyrimidinase like 2)
- NEMF (nuclear export mediator factor)
- DIO2 (iodothyronine deiodinase 2)
- UBE2B (ubiquitin conjugating enzyme E2 B)
- SBNO1 (strawberry notch homolog 1)
- NF2 (NF2, moesin-ezrin-radixin like (MERLIN) tumor suppressor)
- C2orf68 (chromosome 2 open reading frame 68)
- PABPC1 (poly(A) binding protein cytoplasmic 1)
- PPP1CB (protein phosphatase 1 catalytic subunit beta)
- RPL7L1 (ribosomal protein L7 like 1)
- TOR1AIP2 (torsin 1A interacting protein 2)
- STRN3 (striatin 3)
- RAB31 (RAB31, member RAS oncogene family)
- RAB3B (RAB3B, member RAS oncogene family)
- APOBEC3C (apolipoprotein B mRNA editing enzyme catalytic subunit 3C)
- ZC3HAV1 (zinc finger CCCH-type containing, antiviral 1)
- PRKCA (protein kinase C alpha)
- S1PR2 (sphingosine-1-phosphate receptor 2)
- ARF6 (ARF GTPase 6)
- BICC1 (BicC family RNA binding protein 1)
- TTC39C (tetratricopeptide repeat domain 39C)
- TMEM245 (transmembrane protein 245)
- TMTC3 (transmembrane O-mannosyltransferase targeting cadherins 3)
- MTDH (metadherin)
- C6orf62 (chromosome 6 open reading frame 62)
- GOLGA3 (golgin A3)
- SRSF6 (serine and arginine rich splicing factor 6)
- DNAJC3 (DnaJ heat shock protein family (Hsp40) member C3)
- RHOBTB3 (Rho related BTB domain containing 3)
- FKBP9 (FKBP prolyl isomerase 9)
- MAGT1 (magnesium transporter 1)
- BROX (BRO1 domain and CAAX motif containing)
- MAP3K20 (mitogen-activated protein kinase kinase kinase 20)
- EGR1 (early growth response 1)
- SFRP1 (secreted frizzled related protein 1)
- MAPK1IP1L (mitogen-activated protein kinase 1 interacting protein 1 like)
- VPS53 (VPS53 subunit of GARP complex)
- ANP32E (acidic nuclear phosphoprotein 32 family member E)
- GLG1 (golgi glycoprotein 1)
- KIF3B (kinesin family member 3B)
- SGPL1 (sphingosine-1-phosphate lyase 1)
- YWHAB (tyrosine 3-monooxygenase/tryptophan 5-monooxygenase activation protein beta)
- TSPYL1 (TSPY like 1)
- TMEM33 (transmembrane protein 33)
- PHACTR2 (phosphatase and actin regulator 2)
- PTPN14 (protein tyrosine phosphatase non-receptor type 14)
- PSMB4 (proteasome 20S subunit beta 4)
- PPP3CA (protein phosphatase 3 catalytic subunit alpha)
- ADAM19 (ADAM metallopeptidase domain 19)
- DYNC1I2 (dynein cytoplasmic 1 intermediate chain 2)
- MEIS1 (Meis homeobox 1)
- KCTD10 (potassium channel tetramerization domain containing 10)
- CHP1 (calcineurin like EF-hand protein 1)
- SKIL (SKI like proto-oncogene)
- TRIM59 (tripartite motif containing 59)
- MIDEAS (mitotic deacetylase associated SANT domain protein)
- CCNI (cyclin I)
- GPRC5A (G protein-coupled receptor class C group 5 member A)
- CAMK2N1 (calcium/calmodulin dependent protein kinase II inhibitor 1)
- PPP6R3 (protein phosphatase 6 regulatory subunit 3)
- PXDN (peroxidasin)
- NPEPPS (aminopeptidase puromycin sensitive)
- WNT5A (Wnt family member 5A)
- DDAH1 (dimethylarginine dimethylaminohydrolase 1)
- GALNT6 (polypeptide N-acetylgalactosaminyltransferase 6)
- NLRP6 (NLR family pyrin domain containing 6)
- REEP3 (receptor accessory protein 3)
- HS3ST3B1 (heparan sulfate-glucosamine 3-sulfotransferase 3B1)
- PAFAH1B2 (platelet activating factor acetylhydrolase 1b catalytic subunit 2)
- ADNP (activity dependent neuroprotector homeobox)
- ASAP1 (ArfGAP with SH3 domain, ankyrin repeat and PH domain 1)
- MARCKS (myristoylated alanine rich protein kinase C substrate)
- AXL (AXL receptor tyrosine kinase)
- KPNA6 (karyopherin subunit alpha 6)
- PIP4K2A (phosphatidylinositol-5-phosphate 4-kinase type 2 alpha)
- BAG4 (BAG cochaperone 4)
- USP22 (ubiquitin specific peptidase 22)
- TIMP3 (TIMP metallopeptidase inhibitor 3)
- FADS1 (fatty acid desaturase 1)
- CNOT9 (CCR4-NOT transcription complex subunit 9)

Decreased expression (100):
DCP1B LSM2 ATG9A MCEE GCDH MED27 UPRT SDHAF2 EOLA2 ZMAT5 CETN3 BCS1L GSTM4 HEXIM1 ERMARD TMEM216 TMEM218 COX17 TRMO H2BC8 MTERF4 NPRL2 PSENEN OLFM4 ACOT8
ACOT2 ADPRM PNPLA4 RFXANK RNF185 FASTKD5 RAB38 NTHL1 LYPLAL1 RPL23 COMMD3 NARS2 RNF113A CDK5 EIPR1 RRAGB ABITRAM TFPT ISOC1 BBS9 MRPL2 POLR2I TMEM234 LACTB2 UQCC4
TRAPPC6A GPKOW RPS27 RPP25L DNAJC11 AAMDC RFX5 PDCL3 POLDIP2 CCDC51 NGF ALKBH2 TAPBPL CRADD LPCAT3 SPRYD4 EEF1AKMT1 GSTZ1 CHMP6 RFC2 H1-2 UBXN11 MTX1 CHCHD6 KRT17
SEC22A ACAD8 DHRS4 FARS2 WRAP53 CIART H2BC21 RNF5 S100A3 TUSC2 TMEM140 HACL1 SLC25A26 CSTF2 MGST2 DHRS7B PARL PAFAH1B3 APOL2 BIN3 CCDC167 TEX30 TCN2 SAYSD1 PCGF1
